Set: AB-39-ED84_10uM
Species: Homo sapiens
Database: Harmonizome dataset NIBR DRUG-seq U2OS MoA Box Gene Expression Profiles
Description: Dose=10uM, (+)-Ketoconazole, Antifungal;CYP inhibitor targeting CYP2D6, CYP3A5, CYP24A1, CYP21A2 (Novartis, 456201)
Link: https://pubchem.ncbi.nlm.nih.gov/compound/456201
Set type: drug perturbation
Association: gene-drug perturbation associations by differential expression of gene following drug perturbation
Measurement: gene expression by RNA-seq

Increased expression (42):
- MT2A (metallothionein 2A)
- KISS1 (KiSS-1 metastasis suppressor)
- RPL18A (ribosomal protein L18a)
- RPL28 (ribosomal protein L28)
- TIMP1 (TIMP metallopeptidase inhibitor 1)
- RPL37 (ribosomal protein L37)
- ATP6V0B (ATPase H+ transporting V0 subunit b)
- RPL13A (ribosomal protein L13a)
- ITGB5 (integrin subunit beta 5)
- CST3 (cystatin C)
- HDAC5 (histone deacetylase 5)
- RPL30 (ribosomal protein L30)
- C19orf33 (chromosome 19 open reading frame 33)
- SH3BP5L (SH3 binding domain protein 5 like)
- RPL18 (ribosomal protein L18)
- TNNI1 (troponin I1, slow skeletal type)
- MFGE8 (milk fat globule EGF and factor V/VIII domain containing)
- TGM2 (transglutaminase 2)
- WDR45 (WD repeat domain 45)
- RPS5 (ribosomal protein S5)
- FAU (FAU ubiquitin like and ribosomal protein S30 fusion)
- RPL35 (ribosomal protein L35)
- RPS16 (ribosomal protein S16)
- SDC4 (syndecan 4)
- NKD2 (NKD inhibitor of Wnt signaling pathway 2)
- SERF2 (small EDRK-rich factor 2)
- SELENOM (selenoprotein M)
- GRN (granulin precursor)
- NNMT (nicotinamide N-methyltransferase)
- RPL36 (ribosomal protein L36)
- FES (FES proto-oncogene, tyrosine kinase)
- JAK3 (Janus kinase 3)
- GET3 (guided entry of tail-anchored proteins factor 3, ATPase)
- RPS15A (ribosomal protein S15a)
- ZNF90 (zinc finger protein 90)
- GPX4 (glutathione peroxidase 4)
- RPL15 (ribosomal protein L15)
- APOBEC3B (apolipoprotein B mRNA editing enzyme catalytic subunit 3B)
- POLR2I (RNA polymerase II subunit I)
- MFAP2 (microfibril associated protein 2)
- MRPL13 (mitochondrial ribosomal protein L13)
- CATSPER1 (cation channel sperm associated 1)

Decreased expression (229):
TUBB2B, QDPR, KNSTRN, CANX, SUB1, ANAPC7, ZMYND19, SDHB, SLC38A2, GRWD1, SCRIB, GLIPR2, HNRNPA2B1, TMSB4X, JPT1, LRRC37B, MTHFD2, CCND2, PDCD11, PAICS, SUN1, ANKRD39, NECAP2, VCP, ADA,
NOC4L, PFKM, SRSF7, CALB2, TPI1, SPCS3, SYNPO, PTP4A2, NCOR1, UQCRFS1, ELOA, DCUN1D5, PPP2R1B, XAGE1A, PNMA6A, YME1L1, TMEM14B, CCDC50, TFDP1, AJUBA, C6orf89, PRMT5, G3BP1, PGK1, GEMIN7,
PDLIM1, DNAJC5, EBNA1BP2, PSMD3, CCNQ, ATG12, CENPV, WDR59, SYNCRIP, AP4M1, COTL1, STEAP3, WRNIP1, PRPSAP2, FUNDC2, ABCF1, SDC1, THOC7, DST, ZWILCH, ATP1B3, BZW1, TSPAN3, ARC, NSMCE4A,
CCNA2, HTATIP2, ASPHD2, DOK1, TPM1, METAP1, MSX1, SKA1, WDR73, APOLD1, HNRNPM, KRT75, SRP19, SNAP29, NAT10, S100A10, PCMT1, SCD, MSH2, SAMD8, BAZ1B, FAM107B, TRIM8, TXNL1, ZNF467,
YES1, METTL9, DLG5, JMJD6, HEBP2, LLPH, NME1, SF3B2, JMJD7-PLA2G4B, CSTF1, RPL26L1, COPS3, TBC1D9B, NCOA3, NOMO1, TBC1D14, IPO9, GNL3, CPOX, UBN1, USP22, VPS26A, TMEM230, SMCHD1, GLS2,
RSRC2, EIF4A3, ASS1, FOXF2, WDR45B, GOSR2, MTPN, IPO4, NPM1, CISD1, RBM39, ISCA2, GTPBP3, CARS2, EVL, GNL3L, AP5Z1, KPTN, CTSL, SSBP1, RNF11, SYF2, MRAS, DPM1, PLEKHO2,
SYNRG, CMPK1, TMEM158, TUBB6, GEMIN6, SUMO2, SNRPB2, CARD10, MAP1B, ARFGAP3, PRKRIP1, MED8, CCT3, SLC2A8, KATNAL1, TOPBP1, TOR1B, PIGBOS1, HAX1, ANKIB1, METAP2, DDIT4, FKBP1B, SRSF8, MAGEA3,
TBC1D22A, PIGX, PSMD2, TRMT5, PANK3, ARFGEF1, EPDR1, MGME1, FKBP4, HSPA1A, WDR20, ALDH9A1, MAP7D1, TOMM22, HSP90AB1, AAMP, MSANTD3, ACTR5, DECR2, POLE2, KIF18B, SPATA2, CDC42SE1, ARPC3, SLC2A11,
PHGDH, SLC35E3, TP53BP1, PPP3CB, VRK2, CRABP2, RAB4A, GTF3C4, SRSF9, PRMT6, MTCH1, ESYT1, GNPTG, UQCC1, APLP1, CCNL2, RILPL2, FANCE, PXMP2, ARRB2, TNPO1, CTNNAL1, ENY2, KIF3C, LBHD1,
URGCP-MRPS24, KPNA6, MRPL43, FKBP14
